Organism: Homo sapiens
Source: Harmonizome dataset LINCS L1000 CMAP Signatures of Differentially Expressed Genes for Small Molecules
Set type: small molecule perturbation
Association: gene-small molecule associations by differential expression of gene following small molecule perturbation
Measurement: gene expression by L1000 assay

Increased expression (65):
1060P11.3, ABCB1, ABCG2, ADM, ATF3, AZGP1, BAG3, CASP10, CCL20, CHST1, COXFA4L2, CSRP1, CXCL10, CYBRD1, DNAJB1, DUSP1, EFNA1, EGR1, FOS, GASK1B, HERPUD1, HLA-DQA1, HMOX1, HSPA1A, HSPA6,
IFI27, JAG1, JUN, KCNJ2, KDM3A, KLF4, KLHL21, KLHL24, KRT5, KRT6B, MAGEA3, MAGEA6, MAN1A1, MARCKS, MFAP2, MFAP5, MMP12, MXI1, NDRG1, OLFM4, OLFML2A, PAK1, PECAM1, PELI1, PHLDA2,
PLVAP, PPP1R13B, PPP1R15A, PSMD10, RAPGEF5, RGS5, RHOB, RRP12, S100P, SFN, SRGN, TNNT1, VCAM1, VEGFA, WT1

Decreased expression (59):
- STEAP3 (STEAP3 metalloreductase)
- SEPTIN9 (septin 9)
- S100A11 (S100 calcium binding protein A11)
- BST2 (bone marrow stromal cell antigen 2)
- TSC22D1 (TSC22 domain family member 1)
- CXCL14 (C-X-C motif chemokine ligand 14)
- CD59 (CD59 molecule (CD59 blood group))
- CSGALNACT1 (chondroitin sulfate N-acetylgalactosaminyltransferase 1)
- PSD3 (pleckstrin and Sec7 domain containing 3)
- DEFB1 (defensin beta 1)
- CRIP1 (cysteine rich protein 1)
- AURKA (aurora kinase A)
- PAICS (phosphoribosylaminoimidazole carboxylase and phosphoribosylaminoimidazolesuccinocarboxamide synthase)
- YKT6 (YKT6 vesicular SNARE protein)
- SET (SET nuclear proto-oncogene)
- SACM1L (SAC1 like phosphatidylinositide phosphatase)
- KIFBP (kinesin family binding protein)
- DLD (dihydrolipoamide dehydrogenase)
- KCNK1 (potassium two pore domain channel subfamily K member 1)
- APLP2 (amyloid beta precursor like protein 2)
- DUSP10 (dual specificity phosphatase 10)
- PTGES (prostaglandin E synthase)
- ATP6V0E2 (ATPase H+ transporting V0 subunit e2)
- EIF2S3 (eukaryotic translation initiation factor 2 subunit gamma)
- IPO5 (importin 5)
- KRT7 (keratin 7)
- CRYBG1 (crystallin beta-gamma domain containing 1)
- EED (embryonic ectoderm development)
- SLPI (secretory leukocyte peptidase inhibitor)
- SYNCRIP (synaptotagmin binding cytoplasmic RNA interacting protein)
- SORL1 (sortilin related receptor 1)
- FBXO28 (F-box protein 28)
- CD24 (CD24 molecule)
- PIK3R1 (phosphoinositide-3-kinase regulatory subunit 1)
- VCAN (versican)
- CRK (CRK proto-oncogene, adaptor protein)
- SLC25A13 (solute carrier family 25 member 13)
- SOX4 (SRY-box transcription factor 4)
- ZBTB18 (zinc finger and BTB domain containing 18)
- NAV2 (neuron navigator 2)
- PURA (purine rich element binding protein A)
- SLC1A1 (solute carrier family 1 member 1)
- EIF1AX (eukaryotic translation initiation factor 1A X-linked)
- DNM1L (dynamin 1L)
- CLTC (clathrin heavy chain)
- RCAN1 (regulator of calcineurin 1)
- CCNA2 (cyclin A2)
- PIP4K2B (phosphatidylinositol-5-phosphate 4-kinase type 2 beta)
- TMX4 (thioredoxin related transmembrane protein 4)
- CCNF (cyclin F)
- MET (MET proto-oncogene, receptor tyrosine kinase)
- MYC (MYC proto-oncogene, bHLH transcription factor)
- HSPA8 (heat shock protein family A (Hsp70) member 8)
- SRSF6 (serine and arginine rich splicing factor 6)
- ID2 (inhibitor of DNA binding 2)
- PLK1 (polo like kinase 1)
- G0S2 (G0/G1 switch 2)
- RGS2 (regulator of G protein signaling 2)
- BDH1 (3-hydroxybutyrate dehydrogenase 1)

Gene list: BRD-A58924247_2-[(chloroacetyl)(4-methoxyphenyl)amino]-N-cyclohexyl-2-pyridin-3-ylacetamide_HCC515_6.0_h_10.0_um
